Set: Il-27 Prdm1 Maf Scrna-Seq GSE158967 3
Species: Mus musculus
Database: Enrichr library RNAseq Automatic GEO Signatures Mouse
Study: GSE158967
Set type: genes differentially expressed between conditions of a GEO RNA-seq study

Up-regulated or higher (249):
1600014C10Rik, 1700025G04Rik, 1810009A15Rik, Acmsd, Acot7, Acot8, Acsbg1, Actn2, Adam19, Adap1, Adora2a, Agfg1, Ahcy, Alad, Alcam, Aldoa, Amz2, Anxa11, Anxa2, Ap3s1, Apobec3, Apol9b, Asns, Atl3, Atp2b4,
Atp6v0d2, Aurkaip1, Bak1, Batf, Bcat1, Bcl2a1d, Bhlhe40, Borcs8, Bri3bp, C1qtnf6, C920009B18Rik, Cables1, Cacna1s, Casp3, Castor1, Ccdc124, Ccl1, Ccr6, Cd160, Cd2, Cd200, Cd209a, Cd320, Cd48, Cd52,
Cd7, Cd82, Cep15, Cfap36, Chst2, Ciapin1, Cibar1, Cisd3, Ccr4, Cox17, Cphx1, Cst7, Ctsw, Cxcr3, Cxcr5, Ddt, Decr1, Dennd10, Dkkl1, Dnajb13, Dnajc15, Dpy19l3, Dusp4, Egln3, Epsti1,
Erh, Etfb, Exoc2, Fam110a, Fam162a, Fcrl1, Fxyd4, Gabarapl1, Galk1, Galntl6, Gapdh, Gimap5, Gimap7, Glb1, Gm10053, Cycs, Gm11110, Gm12250, GM28048, Gramd1b, Grb7, Grhpr, Gstt2, Gstt3, Gvin2, H2-Q6,
H2-Q7, Hif1a, Hip1, Hopx, Htatip2, Ifi27l2a, Ifng, Igflr1, Il18r1, Il2rb, Impa2, Irf1, Irf4, Isoc2b, Itgae, Itpr1, Klrc1, Klrc2, Klrc3, Krt83, Krtcap2, Lag3, Lamc1, Ldlrad4, Lgals7,
Lif, Lime1, Lpxn, Lrrc7, Lsp1, Lsr, Lta, Ltb, Ly6a, Magohb, Map2k3, Map4k1, Mgarp, Mgat5, Mif, Mpo, Mrps6, Mt3, Mvb12a, Myo1g, Naa20, Ndrg1, Nfil3, Nfkbil1, Nkg7,
Nmrk1, Nr4a2, Oas3, Osbpl3, Ostf1, Pafah1b3, Parp3, Pdcd1, Pdcd1lg2, Pdk3, Pfkp, Pgam1, Pgk1, Pglyrp1, Phf11a, Phf11b, Phlpp1, Plaat3, Plac8, Plscr1, Polr1h, Ppa1, Ppil1, Ppp1r11, Prdm1,
Prelid2, Prr13, Psma4, Psmb8, Psmb9, Psme2, Psme2b, Psmg1, Ptpn13, Ptpn3, Ptprcap, Pxmp2, Rabepk, Reg3b, Rnh1, Rora, RP23-74O12.8, Rsph3b, Runx2, Ryk, S100a10, S100a6, Sdf4, Sec11c, Sema7a,
Serpina3g, Serpinb6b, Serpinb9, Sh2d1a, Sh2d2a, Sigirr, Slamf7, Slc22a15, Slc25a19, Slc39a4, Smap1, Smpdl3b, Snrnp25, Sp140, Speer1e, Sri, Stat4, Sting1, Stx11, Surf1, Susd3, Sytl3, Tap1, Tbrg1, Tesc,
Tg, Tmem126a, Tmem163, Tmem254, Tnp2, Tox, Tox2, Lcp1, Tpi1, Traf1, Trappc6a, Ttc39b, Ttc39c, Txnl1, Ubash3a, Ubash3b, Vcpkmt, Vmp1, Wbp1, Xcl1, Zbtb32, Zdhhc2, Zyx

Down-regulated or lower (250):
Gm11346, Cd68, 2810025M15Rik, Fcgr3, Maf, Cxcl2, Cebpa, Tmcc3, Hspa1b, Cmtm3, Adrb2, Sox4, Zfp263, Pvr, Vipr1, Znrf3, Ltc4s, Fcrl2, Pid1, Tmem176a, Mpp1, Ap2a2, Rere, Slco2b1, Atf3,
Basp1, Gas6, Hexa, Bach2, Trim47, Abca9, Camk1, Il6ra, Ttyh3, Tubb6, AB124611, Nt5dc2, Nrros, Tle1, Gpcpd1, Mgst2, Mef2c, Rasgrp1, Txk, P2ry12, Ccl4, Rb1, Galnt10, Ifngr2, Igsf23,
Il1a, Ubtd1, Pla2g15, Ly6c1, Rpl10-ps3, Tanc2, Slc29a3, Fos, Rnase4, Dbp, Gm10146, C1qa, Slc25a25, Dse, Bank1, Septin8, Dph5, Zfp281, Ehd4, Siah1a, Mafb, Kctd12, Acvrl1, Sbf2, Ugcg,
Cd33, Tlr13, Ramp1, Ccl7, Coro2b, Mrc1, Cyp4f18, Hlx, AI607873, Rtn1, Mgat4a, Lat2, Itgb5, Fcgrt, Idh2, Stab1, Ptov1, Ets2, St3gal6, Ccdc8, Olfml3, Fads3, Klhdc1, Npc2, Lpar6,
Man2b1, Gpr34, Bambi, P2ry6, Klf2, Sesn1, Dusp6, Sec14l1, Gzmb, Abca1, Grn, Fry, Ctsc, Cd84, Gns, Klf6, Tnfrsf12a, Mcl1, Pald1, Kbtbd11, Mt1, F11r, Rgs1, Sdc4, Cd81,
Spats2l, Rnf130, Cd14, Klrg1, Zmynd15, Tgfbr1, Asah1, Fxyd2, Zfhx3, Ecm1, Mmp13, Tmem119, Akr1c13, Pf4, Renbp, Atp6v0a1, Rpl30-ps10, Rab3il1, Csf2ra, Lmna, Gna12, Jun, Cd72, Ccl12, Dnajb1,
Ttc28, Ms4a7, Ccl9, Guca2a, Selenon, Ang, Ctsf, Hexb, Amigo2, Cnn3, Dok3, Pik3ip1, Ccl2, Slamf9, Lef1, Tdrp, Spint1, Hpgds, Tgfbr2, Dnajb4, Sgk3, Nisch, Slc28a2b, Ier3, Sat1,
Arhgap22, Hpgd, Igfbp4, Frat2, Gas7, Mcfd2, Gm4294, Dgkd, C3ar1, Serpinb8, Rap2a, Cfh, Smox, Cd63, Egr1, F13a1, Cxcl16, Prcp, Tmem64, Il10, Pmepa1, Ntpcr, Atp1b1, Arhgap17, Ptpro,
Anxa3, Dusp1, Pea15a, Pdlim4, Lgmn, Tsc22d3, Tmem176b, Smagp, St8sia6, Aoah, Ldhb, Ccr1, Gatm, Rab11fip5, Cd93, Lacc1, Rhob, Tubb2a, Wtip, St6gal1, Zfand2a, Cd86, C1qc, Satb1, Itm2a,
Dusp10, Acsl3, Dab2, Nme4, Vsir, Snx2, Pxdc1, Rab7b, Nsg2, Tiparp, Selenop, Snta1, Bcl2, Mtcl2, Cttnbp2nl, Trim13, Sell, Txnip, Vps18, Ccl3, Cysltr1, Foxp1, P2ry13, Rpl10a-ps1, Zfp36l2
